Organism: Homo sapiens
Source: Enrichr library LINCS L1000 Chem Pert
Set type: genes differentially expressed after treatment with a drug or compound
Resource: https://clue.io/

Up-regulated or higher (93):
ABCA5 ABCA6 ACLY ACSL1 AFF1 AKR1B1 AKR1C3 AP1S1 APEH ASMTL-AS1 ATG9A ATP6V1D BAIAP2 BCL7C BNIP3 CASP1 CCHCR1 CCL18 CCND2 CD4 CEP104 CPNE3 CREB3L1 CXCL9 CXCR5
CYLD DCTD DDX3X DENND2D DYRK2 DYSF EI24 FPR2 GATA3 GPR22 GRIN1 GUF1 HEBP1 HEMK1 HLF HLTF HSPG2 HUNK HUS1 IFNGR1 IFT122 IL12A IL6ST INO80B ITGA4
JPT2 KCNN4 KLHL9 LHCGR MAP2K2 MARS1 MEIS3P1 MLEC MT1G MTMR7 NBR1 NCR3 NEUROG3 ODR4 OLFML2B P4HA2 PDIA5 PLA2G15 PNP PPP2R5D PRAF2 PRPF18 PTPRO RAD50 REEP4
SH3BP5 SRC SYNRG TAF1A TAF6 TAFAZZIN VIPAS39 WASHC3 XBP1 ZNF787 ZNF93 ZNHIT1 ZNHIT3 ZRSR2 ZSCAN12 ZSCAN16 ZYX ZZEF1

Down-regulated or lower (81):
- GBP2 (guanylate binding protein 2)
- CACNB2 (calcium voltage-gated channel auxiliary subunit beta 2)
- ZNF862 (zinc finger protein 862)
- GAPDH (glyceraldehyde-3-phosphate dehydrogenase)
- B3GALT1 (beta-1,3-galactosyltransferase 1)
- ZNF813 (zinc finger protein 813)
- ACO2 (aconitase 2)
- CALCRL (calcitonin receptor like receptor)
- AMZ2 (archaelysin family metallopeptidase 2)
- PTPRF (protein tyrosine phosphatase receptor type F)
- CACNB1 (calcium voltage-gated channel auxiliary subunit beta 1)
- CDKL3 (cyclin dependent kinase like 3)
- HNRNPH2 (heterogeneous nuclear ribonucleoprotein H2)
- LRRC41 (leucine rich repeat containing 41)
- FGFR1 (fibroblast growth factor receptor 1)
- EIF4EBP1 (eukaryotic translation initiation factor 4E binding protein 1)
- CDC16 (cell division cycle 16)
- MAPKBP1 (mitogen-activated protein kinase binding protein 1)
- CES3 (carboxylesterase 3)
- BBLN (bublin coiled coil protein)
- AGGF1 (angiogenic factor with G-patch and FHA domains 1)
- INPP4A (inositol polyphosphate-4-phosphatase type I A)
- CHST3 (carbohydrate sulfotransferase 3)
- ACTB (actin beta)
- BAHD1 (bromo adjacent homology domain containing 1)
- LAGE3 (L antigen family member 3)
- POLB (DNA polymerase beta)
- CDK13 (cyclin dependent kinase 13)
- GRIP2 (glutamate receptor interacting protein 2)
- RAI14 (retinoic acid induced 14)
- RAF1 (Raf-1 proto-oncogene, serine/threonine kinase)
- MIER2 (MIER family member 2)
- USP6NL (USP6 N-terminal like)
- ABCC3 (ATP binding cassette subfamily C member 3)
- CLPP (caseinolytic mitochondrial matrix peptidase proteolytic subunit)
- ARIH2 (ariadne RBR E3 ubiquitin protein ligase 2)
- ESR1 (estrogen receptor 1)
- GABRG2 (gamma-aminobutyric acid type A receptor subunit gamma2)
- CSGALNACT2 (chondroitin sulfate N-acetylgalactosaminyltransferase 2)
- FMO2 (flavin containing dimethylaniline monoxygenase 2)
- MYL9 (myosin light chain 9)
- CSF2RA (colony stimulating factor 2 receptor subunit alpha)
- HSPA14 (heat shock protein family A (Hsp70) member 14)
- FXR1 (FMR1 autosomal homolog 1)
- CLEC5A (C-type lectin domain containing 5A)
- ADAM5 (ADAM metallopeptidase domain 5 (pseudogene))
- DUSP3 (dual specificity phosphatase 3)
- AMD1 (adenosylmethionine decarboxylase 1)
- CTTN (cortactin)
- CELF2 (CUGBP Elav-like family member 2)
- AKTIP (AKT interacting protein)
- DNAH17 (dynein axonemal heavy chain 17)
- CDC45 (cell division cycle 45)
- FXYD3 (FXYD domain containing ion transport regulator 3)
- WASF3 (WASP family member 3)
- ATP6V1D (ATPase H+ transporting V1 subunit D)
- EDEM1 (ER degradation enhancing alpha-mannosidase like protein 1)
- DNAH3 (dynein axonemal heavy chain 3)
- ADCY1 (adenylate cyclase 1)
- FOLH1 (folate hydrolase 1)
- BABAM2 (BRISC and BRCA1 A complex member 2)
- CLDN11 (claudin 11)
- GPATCH8 (G-patch domain containing 8)
- BCAT1 (branched chain amino acid transaminase 1)
- EAPP (E2F associated phosphoprotein)
- ADSS2 (adenylosuccinate synthase 2)
- CHN1 (chimerin 1)
- EMX1 (empty spiracles homeobox 1)
- GTF2E2 (general transcription factor IIE subunit 2)
- PSG1 (pregnancy specific beta-1-glycoprotein 1)
- KIF14 (kinesin family member 14)
- FASTKD5 (FASTK mitochondrial RNA regulator 5)
- QTGAL (queuosine-tRNA galactosyltransferase)
- FBRS (fibrosin)
- LSR (lipolysis stimulated lipoprotein receptor)
- ACOX1 (acyl-CoA oxidase 1)
- CD58 (CD58 molecule)
- PGGHG (protein-glucosylgalactosylhydroxylysine glucosidase)
- EED (embryonic ectoderm development)
- PSMA7 (proteasome 20S subunit alpha 7)
- CHERP (calcium homeostasis endoplasmic reticulum protein)

Gene list: CPC018 A549 24H-skf 96365 hydrochloride-10.0
